Organism: Homo sapiens
Source: BioGRID ORCS
Library: Human CRISPR Library v.1.1 (CRISPRn, knockout, Cas9)
Format: Pool, negative selection
Genes scored: 17995
Analysis: BAGEL
Hit criterion: Score.1 (Bayes Factor) > 0.0
Study: Behan FM (2019), PMID 30971826

Hits (1629):
RPL32 RPL19 ASCL1 SMC4 TICRR SF3B6 RPS11 UBE2I IARS1 CPSF3 NCBP1 ERCC3 CDK6 TTC27 HSPD1 EIF3F CSE1L ALG2 PHB2 PRPF38A EEF1A1 TCP1 COPS5 ATR WEE1
UBA52 TRAPPC3 ELOB TBC1D3F SRSF2 SNRPG SNRPF SNRPE SNRPD3 SNRPD1 SNRPA1 SF3B5 SF3B3 RUVBL2 RRM1 RPS8 RPS4X RPS29 RPS28 RPS18 RPS15A RPS15 RPS12 RPLP1 RPL5
RPL37A RPL36A RPL34 RPL31 RPL21 RPL18A RPL17 RPL15 RPL13 RPL12 RGPD6 RCC1 RAN RACGAP1 PUF60 PSMC2 PSMB4 PSMA6 PSMA3 PSMA2 PSMA1 PRELID1 POLR2K POLR2C POLR2B
POLR2A POLD1 PLK4 PLK1 PHF5A PGAM4 PCNA NXT1 NPIPA5 SNU13 NEDD8 CIAO3 NAA50 MYCN MAT2A LRR1 LCE1E KIF23 KIF11 HSPE1 HSPA8 HMGCS1 H2BC7 H2AC14 HINFP
GSPT1 GPX4 GMPS FAM86B1 EIF4E EIF4A3 EEF2 DTL DHDDS COPB2 CKAP5 CHMP4B CDK9 CDK1 CDC27 BIRC5 BCL2L2-PABPN1 BCL2L1 AURKB ATP6V1A ATP2A2 AQR ANAPC10 ALG1L1P ACTR10
YRDC YBX1 XAB2 RPS19 ESPL1 DNM2 RPS7 HSPA9 UBL5 SMU1 RPS21 RPS3 RPA3 CCNK RPL30 OGT RPL3 CDC23 CYRIA RTF2 MFAP1 GINS1 THOC2 CCND1 ATP6V0D1
H3C13 RANGAP1 RPS5 SOD2 PSMD12 NUTF2 ERH SRSF3 LSM2 RPL23 GINS4 RPL36 MCM7 TONSL SF1 PSMG4 CDC16 RBMX CHAF1A ORC6 TRNT1 WSB2 PKMYT1 TTC1 RPSA
SARS1 MED6 RPL27A COPB1 TUBGCP4 DAD1 PSMC3 EIF1AX MCM3AP NIP7 LTO1 MAD2L1 CENPM RBX1 ATP6V0C UBE2M LONP1 GTPBP4 SF3A3 THOC7 GINS2 PRELID3B HNRNPL RAD51 AAMP
POLR1B PRPF31 DDX54 CDC7 POLR2G IGBP1 EIF3D ACTL6A PTPN11 NOP16 NOP58 ATP13A1 MED11 NUBP1 RPS23 PSMD2 TRAPPC1 VARS1 SRSF7 PRPF19 NEDD1 NARS1 EIF2B2 ACTR2 NCBP2
H2BC9 COPS2 GTF2A2 KANSL2 SEC13 EIF2B5 RPL11 FAU WDR33 CWC22 U2AF1 SS18L2 POLR1F CTDP1 RPL6 KNL1 GUK1 POP5 EFTUD2 HNRNPK PHB1 COPS6 RPS20 GTF2E2 VPS25
HAUS1 CLP1 VDAC1 SPOUT1 CCT3 EIF3B LSM5 RRN3 PSMD11 ATP5F1A ABCB7 MAK16 SUPT5H CHAF1B MED14 DDX6 RACK1 ABCE1 VCP EIF2B4 SNRPB SRP19 PSMB5 H2BC3 PMPCB
PFDN6 SDHC RPL8 NSA2 ARL2 ECD IGF1R INCENP NAPA DTYMK LSM3 CCT8 RTEL1 PAFAH1B1 NUP133 SPC25 LSM4 LYRM4 LSM7 RFC5 SNW1 LCE1A ZBTB35 UBTF POLR2F
AARS1 MT1E ATP6V1B2 ANKLE2 TOP3A ADSL LUC7L3 XRCC6 CARS1 QARS1 SMG6 TRA2B MED20 SART3 CHMP2A PAM16 CRKL ERCC2 RPL7 RPL26 SKP1 LARS1 SUPT16H LCE2A TRAPPC8
FURIN SRBD1 U2AF2 SEM1 NIFK NCAPG SOX11 CSNK1A1 PSMB1 TUBG1 PSMC4 POLR2H RPS16 HCFC1 GTF2E1 SPCS3 CRNKL1 RPL10A CHEK1 NRDE2 PNN IRS2 GMPPB ALYREF PRMT1
USP39 DARS1 LDB1 PTPN23 TPR UXT CNOT3 INTS9 H2AC17 FARSB RAC1 DDOST POLR3B CHMP6 POLR2E NELFCD EIF2S3 YARS1 CCT6A U2SURP VPS28 NUS1 EPRS1 DDB1 UBE2F
DHX9 NPAT INTS8 TPX2 DUT MCM2 GTF2B EXOC3 SPDL1 BUB3 DDX39B MED22 MED30 TUBGCP3 DYNC1I2 SACM1L PPAN BNIP1 TOP2A CDC20 PSMA7 SNRPD2 UPF1 MIS12 RPLP2
TRAPPC2 CDC5L SUPT6H PSMB3 POLA2 CCNA2 DHX37 RPAP1 KPNB1 DHX15 TAF6 ATP6V1C1 PRC1 PPP1R15B IMPDH2 XRCC5 EIF3J DONSON SRSF1 RBBP4 GPN2 SF3B1 UPF2 THAP1 PMF1-BGLAP
EIF3A CAPZB SIN3A AFG3L2 CDC45 MED4 PPWD1 PCID2 VRK1 COX17 DNAJA3 SAE1 PRPF8 PDPK1 ALG11 INTS11 CDC123 ELL POLR2L RPA1 PSMB2 TSR2 GRPEL1 RSL24D1 PLGLB2
RPL18 PSMB7 CDT1 BRIX1 PSMD6 CENPW PMF1 PSMD3 POTEM ISL1 EIF6 TARS1 NRF1 729574 MTBP RFC4 WARS1 RPL35 CENPN DNAJC19 POLR2I SAP30BP WDR43 DDX47 KAT8
SLC35B1 ACO2 SF3A2 MARS1 COPA PSMC6 RPL14 TUT1 ADSS2 MED17 HMGCR ZNHIT2 RPS27A MED28 PRAMEF6 TOPBP1 SDE2 GART SNRNP25 PPIAL4G H3C14 COPE PDCD7 USP5 UFD1
MCM5 ZNF407 EIF4A1 CDC73 RRM2 DDX56 RFC2 AHCTF1 POLR3A SMC2 PSMA5 CUL3 EIF3I CDC37 ARCN1 PSMC5 FDX2 CPSF2 ELOC KARS1 CTR9 TRAPPC11 ANAPC2 DHX36 POP1
KRTAP5-10 TBP PHAX CDK11A ANAPC4 CDC42 MFN2 RABL2A UBA2 GTF2H2 IFITM3 EIF2B3 NUP155 RPS9 KBTBD2 POLR2D ISCU EIF5A CCT2 MRPL34 DYNC1H1 SMC1A ANAPC1 WDHD1 CHMP3
ATRIP PSMG3 THOC5 MED27 RBBP5 DEFB114 SDAD1 ORC1 BRF2 RPS24 MED31 GRB2 EIF2S1 EIF3H RPL38 COPZ1 SF3B4 RAE1 ARIH1 RBM22 RAD21 EIF1 TIMM23 ZMAT2 TBCD
EIF4G2 URI1 MEPCE AP2M1 INTS4 RASA4 ALG1 LSM11 POLE2 SAP18 RPS13 RPL4 H2BC4 TXNL4A SON SLU7 SEC61G WDR25 NUF2 NOP56 PFDN2 ATP5MG THOC1 ECT2 RIOK2
CHCHD4 KRTAP9-4 YAE1 DAP3 SYMPK NKAP ATP6V1H NUP214 NUDC MRPL36 FARSA RPL13A OSGEP SMC3 RFC3 RPP38 MED21 WDR70 TAF1B MTHFD1 MRGBP KIF14 DDX41 GABPB1 RABGGTB
USP7 RPL35A YJU2 ACIN1 CCT7 NUDT21 ZPR1 TIMM10 LIN52 RPF2 POLD3 SMG1 ANLN NRBP1 GABPA GGPS1 CDK7 HEATR1 MCM4 MVK POLR1C SRSF11 ATP6V1E1 TP53RK CENPK
RNF7 TANGO6 ITPK1 RPP21 DCUN1D1 NELFB RUVBL1 ZBTB17 NAT10 DDX18 RSL1D1 RBM25 NPLOC4 MED26 TRPM7 XRN1 POMP YJU2B TIMM13 EXOSC6 ETF1 SNRNP70 ARPC3 POLE INTS1
THOC3 CDC26 GBF1 CEP55 RAD1 YPEL5 RPL7A SDHB CAD AMD1 DSN1 NMNAT1 CENPC DDX3X DBF4 SF3B2 SCFD1 CIAO2B THAP3 THOC6 SNF8 AK4 CHORDC1 PSMD14 TMEM183A
TOP1 TUBA1C UBAP1 LSG1 ATP6V1D PPIL2 HMGA1 RPL23A H2AZ1 CDC6 MRPS14 PPIA BRD4 RARS1 RUMY4 FBXO5 VIRMA CNOT7 VMP1 TAF2 SNAPC3 RPS14 ACSL4 CLNS1A RHOQ
MT1H SF3A1 NSF ENY2 RPS2 PIK3CA WDR75 GGTLC2 SDHD AP2S1 DHFR2 MZT1 RPS6 RNF103-CHMP3 KRTAP5-6 EIF3G UTP15 FCF1 INTS12 BRF1 PLRG1 PSMD1 ATP5PF TTI2 NOL6
ISY1 ATP6AP2 SRPRA MRPS10 DCTN6 TRAPPC5 SRPRB RNF113A SMARCA5 TRAPPC13 MAD2L2 INTS2 RCL1 NAE1 NUP93 USPL1 HNRNPH1 EXOSC3 EIF2S2 FCGR1BP RBBP8 ATP5PB SNRNP200 TTK DPH3
TIMELESS SAP130 NMD3 MOB4 PCBP2 TTC4 NSL1 TUBB HSP90B1 ISG20L2 BCLAF1 NVL TXN COPS4 SLC20A1 RPA2 CENPE CSTF3 GNL3 PRIM1 GOLGA6A TLK2 CCT5 SLC25A5 NDUFB3
GTF2A1 PNPT1 SNRNP35 CAB39 DDX10 GRWD1 NUP88 GPKOW TUBGCP2 DHFR NCAPD2 LRRC37A3 UBB TCOF1 CFAP298 MAD2L1BP NELFA SENP6 LDHA BORA DNAJC9 GPN1 MRPL41 FTSJ3 EXOSC9
UTP4 BRD8 ADIPOR1 RABGGTA PSMA4 PWP2 CBX3 PDCD6IP TINF2 HAUS6 RTTN ZNF335 COX20 RAB10 RBM17 DCTN5 SYS1 INTS7 HNRNPC TAF1 GNL2 SSU72 ATP1A1 GPN3 HAND2
PMPCA NOMO1 CACTIN CEP350 POLD2 GARS1 SNRNP27 RNGTT ELAC2 NDUFB9 TADA2B PDRG1 RIOK1 SRP54 YY1 RAB1A PCM1 USP17L5 PRPF4 TNPO3 RPL27 NUMA1 PISD WDR36 HSP90AB1
TERF1 PCF11 IDI1 BUD23 NAA20 EEF1B2 RNMT CIT HGS MED7 RBM14 ZC3H13 CENPL KRTAP5-11 MT1B KIF4A PRPF38B TIMM9 TELO2 UBA1 DEXI RBBP6 DHX16 RNPC3 RPL24
DDX21 FAM32A SRP68 ARPC4 RRP12 KRTAP4-11 POM121C MCM3 DHX8 XPO1 TUBGCP6 IPPK RPP30 THG1L H2BC6 FPGS SFPQ RAMAC RNPS1 ATP5PO EXOC8 MED9 NUP160 TTI1 TSG101
FBL GEMIN5 RPLP0 IMP3 TIMM44 NDUFAB1 MASTL RFPL4A MRPL50 DYNLRB1 H2BC15 TRMT112 PSMC1 COPS8 MRPS21 SETD1A CCNH HARS1 MSH2 TAF7 SRRT MMS22L ATXN10 NDC80 VPS18
HAUS5 UTP11 POLR3E BMS1 CHCHD3 BUB1B ZNG1A PSMD13 RRP1 PRPF3 SLC39A7 LAS1L RBMXL1 SGO1 AP1S2 TRRAP PPP1R2 AURKA OTOP1 SLBP RINT1 H2AC16 HJURP PPP2R1A CKS2
STRADB SUDS3 CTNNBL1 MVD POLA1 WDR12 RRS1 STAG2 EMC4 PGD ZNF830 SPC24 DDX20 DMAP1 CLASRP PRRC2A CSNK2B MPHOSPH10 OSTC MRPL44 ARIH2 SBNO1 ABCF1 MTO1 SMG5
VHL RMP64 MYBL2 MDN1 MT1F H2BC13 SRCAP EXOC2 DDX24 UMPS RFT1 EIF5 IMP4 CRCP TAF10 GTF2IRD2B NUBP2 SSB VPS52 SLC25A38 HAUS7 INTS3 UTP20 MARS2 DCTN3
RRP9 ATP2C1 RBM10 BCAS2 SEPHS2 NOTCH2NLA PFAS SMS DSCR4 WBP11 PRAC1 MARCHF5 MRPL43 FNTA TRAIP ZNG1C LCE1F H2AJ COX7B AATF WDR3 KRTAP5-1 POLR1A KRTAP5-8 EIF3M
PSG2 LIN28B RPF1 COXFA4 STT3A MRPL47 CLSPN KRTAP4-2 SCG5 FDPS BRD7 SMC5 ANAPC5 DLST H3C15 SMNDC1 WDR7 FBXW11 HAUS4 ATP5PD PSMD7 PABPN1 NIPBL NAA38 IGLON5
TRIAP1 VCX2 LGALS9C AKIRIN2 GGTLC1 MED1 NDUFA5 F9 DCTN2 SPCS2 TGS1 TPI1 NUP205 YWHAE CDAN1 PPP1R8 NDUFA3 TAF8 ESCO2 SARS2 SASS6 AP1G1 NOB1 SMARCE1 OSBP
POLR2M NUP50 WDR5 CRCT1 EXOC5 PCGF1 EXOC4 MED29 KRTAP21-1 ARGLU1 NHLRC2 SSX4 FNTB SRC POLR3H GFER RPP14 KRTAP12-4 BOP1 RPS10 TXNRD1 UTP25 MRPS25 NLE1 NDUFA13
TBCA POP7 PTMA GOLT1B UBA6 MRPS35 GABARAP CNPY2 MTIF2 SMG7 DKC1 SKA1 YWHAZ SSRP1 MRPL55 MTOR SLC30A9 GINS3 GNL3L H2AC18 ZNF705G UQCR11 CRISP1 ANTXRL RBM8A
TEFM FXN GTF2F2 TTF2 PELO CD8B PRPF6 PPP1R14B NUP43 PSMB6 H2BC11 IPO7 LCE2C AGAP6 MAP1LC3B LCE2D KRTAP4-8 TOMM22 CEND1 DDX46 ZNF320 NFE2L3 DCAF6 PPIE COX6C
METTL17 TBL3 POLR3F CMPK1 NOL7 MRPL45 EBNA1BP2 TAF12 MCRS1 NOPCHAP1 TIMMDC1 NUP98 NCKAP5L PRR13 GEN1 MRPL39 SNAPC4 TSLIG1 RNF168 IPO13 TOMM40 SUGP1 ALG14 UQCRH RHOA
KRR1 TFRC SLC39A10 BANF1 OIP5 DNAJA1 ASCC3 MED12 TARDBP GOSR2 HAUS8 NFS1 EIF3E UBA3 LIAS CCT4 SYF2 BUD31 PATZ1 C12orf42 IGF2BP1 NDUFB10 OGDH MBOAT7 POTEJ
SLC7A6OS ZNF217 H3-4 ZNF207 DIMT1 BTAF1 DSTYK CCDC82 SPRR1B PSMF1 EIF4B WDR46 COX7C RLIM PTCD3 RBM42 PPP1CA ATP6V0B EMC7 MAP3K13 SINHCAF MIXL1 GEMIN8 POLR1E PDIA6
YARS2 SPRTN RARS2 PDCD11 NOP14 RPAP2 PABPC1 WBP1 NFYC RPL7L1 IPO11 NAA10 MANF COX6A1 DUXA PIN4 BYSL SVBP ATAD1 WNT6 ORC4 UTP18 MIX23 SANBR RAD17
GLRX5 IFNL2 UROD LSM6 AKR1D1 ARFRP1 UQCRC1 HAUS3 PPP2R3C PRB4 FAM185A SPDYE1 TAF11 NAA30 NDUFA6 LTV1 UPK3BL1 ABRAXAS1 ACTR3 SLC9B1 STX18 PES1 TSC22D2 SLC25A3 BRWD1
EIF4EBP2 MRPS11 EXOC7 EGR2 ANAPC11 DLD HSPA5 MATR3 INTS10 CTCF MAX EMC3 CDK4 CMTR1 UBE2C SPRR2G BAP1 KEAP1 MRPL46 QRSL1 MRPS18A LDAH MCM10 GTF2F1 LSM12
PPIL4 GADD45GIP1 GCSH MRPL10 USP8 NDUFC2 PPAT SFSWAP VPS54 FDXR CELSR2 PIP5K1A PWP1 CMC1 ARID2 PERP RNF2 PCBP1 RBM33 COMMD3 UQCRQ GPS1 SUGT1 FSAF1 LETM1
SCO2 PNISR RPAP3 TBCB METTL5 MARCHF9 ESS2 FKBP1A HMGB3 RPL28 ANKRD34B SCAF1 PAF1 ACTR8 CFAP20 NUP153 EIF3C RRP7A DCPH1 TMEM258 CIMIP2A NDUFA11 PAK1IP1 COX6B1 NDUFAF8
SNAPC2 INTS5 LAGE3 COQ4 PPAN-P2RY11 IER3IP1 INTS15 UBE2D3 ATP5MGL CADM4 HSCB LSM14A SPICE1 MCL1 ZNF492 ANP32B MRPS16 PHOX2B SSBP3 A1CF PTMS UBE2H ISCA2 RBSN MRPL35
E4F1 PTPMT1 LCE2B ABT1 GTF2H1 SNRPC MRPS26 SNAPIN TAF1C MIA2 POU5F1 TAF13 TFAM GEMIN7 TUFM FAR2 ATP5F1D NGDN TFIP11 PARL PTTG1 EXOSC2 POLR3K ANKRD65 CENPA
NDUFS8 NANOGNB IPO9 NOL12 AK2 IARS2 RPE ASF1A ATP6AP1 H2BC8 SUPT4H1 GEMIN2 DHODH NOL10 MED24 MRPL32 GEMIN4 TUBG2 MYO1G MMS19 RGCC CCDC77 AKR1B15 UBE2D4 MRPL27
URB2 FIP1L1 RBMS1 PPP1R7 VPS29 SEC61B BACC1 KCMF1 PYURF FAM86C1P KRTAP5-5 NDUFB1 ARMC10 DENND10 MST1 DROSHA SURF6 TBCC CCNB1 TEX10 RTN4IP1 NDUFS1 MZT2A APBA2 NCKAP1
LIN54 SNRPB2 NDUFS2 LIN9 MYL12A TIPIN ATIC GTF3C2 DDX27 METTL3 NUDT4 SLC25A51 RER1 MRPL24 TAF5L NIT2 BUB1 CCDC59 CNOT2 RBM48 RAD52 NPL MLLT3 UBQLN4 MROH6
WDR82 VOPP1 DRD5 NOC2L ALPK3 SRRM1 INTS14 GPR176 POU5F1B FCGR3A RPL36AL FRG2C KCNJ9 TCERG1 RPL22 RING1 CSNK2A3 TFB2M VPS37A YWHAG PREB TMA7 GLUD2 UBE2V1 UBR1
CHD4 FAM50A MRPS22 RAD18 CDCA8 EPCAM ABHD17A YTHDC1 EPM2AIP1 IPCEF1 LSM10 IFRD1 ORC3 UBE2NL IK BMP8B BARD1 HEPN1 MTRF1L HCFC1R1 A1BG SPMIP10 C22orf46P KAT5 LINC02910
ZNF705D NOL9 ASH2L PNO1 NELFE MRPS17 TIGD4 HSF2 RBL1 CEP295 WAPL RALBP1 CD3D SMC6 ZC3H8 ARHGAP11A CSTF1 C12orf75 RPL26L1 CENPI RFK CDRT15 BLM VCY PLA2G10
EEF2KMT TRIM74 CHERP NDUFB5 GTF2IRD2 SAP30 ARHGEF35 MAPRE1 MRPS24 RAB21 RSPH9 OPA1 ELP4 DGCR8 BIVM EXOSC4 ZCCHC9 ALK AKR7A3 MRPL23 MRPL37 HIGD2A PRP4K COL11A2 EMC2
AIFM1 MAEA LGALS9 COX19 LIMS3 THAP5 KRTAP5-3 ZNF486 POP4 IGLL1 SLC33A1 MRPS34 PIK3C3 ACTR3B SRP9 SAR1A AGPAT1 LPAR1 NAPG CRLS1 MRPL17 AHCY GLE1 SUPV3L1 GTF3A
NUCLEOLIN BCL2 GRAP WDR20

Screen: Cell-essential genes in TGW
Genes with a Scaled Bayesian Factor (BF) greater than 0 were identified as fitness genes (hits) for this cell line in this CRISPR screen. The modified BAGEL analysis computed gene-level BFs by the sgRNAs by averaging them instead of summing them. A 5% FDR threshold was used.
Cells: TGW (Adrenal Gland Neuroblastoma)
Setup: Timecourse, 14 Days
Phenotype: cell proliferation
